Gene set: BA-24-BX40_1uM
Species: Homo sapiens
Database: Harmonizome dataset NIBR DRUG-seq U2OS MoA Box Gene Expression Profiles
Description: Dose=1uM, 2-(2-Imino-4,5,6,7-tetrahydro-1,3-benzothiazol-3-yl)-1-(4-methylphenyl)ethanone targeting ATAD5 (Novartis, 4817)
Link: https://pubchem.ncbi.nlm.nih.gov/compound/4817
Set type: drug perturbation
Association: gene-drug perturbation associations by differential expression of gene following drug perturbation
Measurement: gene expression by RNA-seq

Increased expression (3):
C19orf33 FAU RPLP2
